SCNN1A knockdown 96h A375
Homo sapiens, Enrichr library L1000 Kinase and GPCR Perturbations

Set type: genes differentially expressed after knockdown, knockout, mutation or overexpression of the named gene
Resource: https://clue.io/

Up-regulated or higher (300):
RAP1GAP, RECQL5, PMCHL1, IFNA8, PLXNB1, BLCAP, PDZD7, VEZT, POU1F1, PRKACA, GPLD1, SP3P, ZNF224, CDK13, IDUA, ZNF80, BMP1, KRTAP9-9, NISCH, ATXN3, LOC1720, CDC14A, LILRP2, FAT1, NPY2R,
PDC, ZNF362, CDH9, SPATA6L, MMP24, SLC19A4P, EPS15L1, RGS6, SPIN2A, MGC13053, PKD1L1-AS1, SLC9A7, OGFR, CDK5R1, DCC, ALPK1, CMKLR2, GP5, TAOK1, DMC1, MAST2, ALAS1, VENTXP1, KIR2DL4, LOC100287483,
LOC57399, KIR2DS2, GPR45, ZNF440, SLC35D1, FCGR1A, MGC4859, CRHR1, KLRC4, USP34, HEXA-AS1, B9D2, KRT8P12, IGSF9B, DNAI4, LGALS8, DRD3, IGF1R, GCM2, PHLDB1, BTC, GNRHR, ATN1, PLA2G15, DTX2P1-UPK3BP1-PMS2P11,
MAU2, TLL2, LRRC41, JAK3, TM9SF2, CTSD, LRP2BP, IMPG1, SIKE1, STX16, LCOR, CATR1, TNP2, KPLCE, KIF26B, ELAC2, ID2, LAMB4, OR3A3, NAG18, PSMD2, RXFP3, NCLN, SPTLC3, CFAP46,
SUGP2, MEAK7, SLC34A1, CHRNA4, CLCA3P, HCRTR1, GFM1, CSPP1, AMH, CCDC33, CACFD1, CYSLTR1, PCDH11X, CFAP43, PLA2R1, ATXN3L, NSUN7, RARG, BTF3P11, FLJ21369, ZFP36, KLRA1P, ZNF81, CC2D1A, NHERF4,
ZNF3, FLJ13224, CHRNA6, OSGIN2, NEUROD2, KDM6B, ADGB, MED1, RAD21L1, DOC2B, RAB9BP1, GMIP, DTX3, AMELY, TSGA10, AZGP1P1, POU2F3, MED25, FLJ11292, PRDM9, CNGB1, ACOXL, TTLL5, MLNR, GPC1,
WNK1, SH2B2, FLJ11710, BTRC, CIRBP, AFF2, SPATA31F2P, PIK3CG, C8orf44, GPR135, SH2D3A, GP6, CYSLTR2, ERC2-IT1, TAS2R7, NPFFR1, IGF2BP2, PCDHB17P, TRAV8-3, SLC5A3, P3H1, PLOD3, MILR1, HMCES, LOC257152,
CBLB, GLRA3, PCNX1, GPR137, P4HTM, TCEA2, ACLY, SLC2A11, SLC12A4, SUPT7L, SLC2A4, OR2F2, IL23A, AVPR1A, KCNJ5, CCDC144A, EXOSC1, PNPLA2, MROH9, PRRC2C, IFNA2, KCNH6, TAS2R9, PCDHA2, AKT1,
GNG13, LRCH1, AP4E1, OR2W1, USP53, RUNX2, DENND6B, IVD, TRIM62, RAPSN, MTRF1L, ZBTB7A, NPHS1, ZXDB, RCVRN, KCNE2, CIITA, PLA2G2F, KERA, RPS6KA6, NPHP1, THPO, LPAL2, DNAH9, SIRPA,
MED9, ADRA1A, DDR1-DT, PDE6C, TEKT2, H4C6, PAPOLB, MOGAT2, TMEM8B, DNAH2, EDA, PCDHGA1, LOC100130741, MTMR7, TEX12, PTPN1, TAOK2, SERPINA1, ADAMTS12, TBX1, RFPL1, C5AR2, SYCE1L, NPVF, TEX264,
SLC5A4, CABP2, MCM3AP, CACNA1G, TBX6, GARNL3, PACS1, SIGLEC7, ADCY6, MFSD11, S100A13, GNAT2, PODNL1, NFKB2, IFNA5, MYO7B, LOC389906, GOLGA8G, ZNF780B, CACNG5, ZFTRAF1, BAZ2A, LATS1, SNX29P2, TRIM46,
ZNF674, GAA, GTPBP10, ZNF358, PLXNB2, CNTN6, KIF24, KNL1, USP22, P2RX3, CRYBA1, ZNF355P, PLCH1, LPAR2, ZNF335, SIGLEC8, ELOA2, TRMT9B, F2RL2, CYP2U1, LARGE1, TRPM1, MBTD1, LYN, SLC25A22

Down-regulated or lower (300):
AARS1 ACBD4 ADAM20 ADAM22 ADAM23 ADAMTS8 ADARB2 ADCK2 ADI1 AGPS AMACR AMHR2 AMOT ANP32E API5 AQP6 AQR ARID3A ASH1L AURKA AURKB BCKDHB BIRC5 BNIP3 BRS3
BTNL2 BUB1 BUB1B C19orf73 CACNB4 CAMK2A CAMKK2 CAMKMT CC2D2B CCDC82 CCDC85B CCIN CCNA2 CCNB2 CDH20 CDK1 CEACAM3 CFL1 CHEK2 CHMP4A CHRNA2 CIAO1 CISD1 COASY COMMD4
CPNE6 CRYBG2 CRYGC CSTF2 DCLRE1A DDX46 DEF6 DGCR5 DLX6 DNAJC8 DSCC1 DTNB ECH1 EDC3 EEF1A1 EEF1G EFR3B EIF2AK1 EIF2S2 ENOSF1 ENOX2 EPRS1 ERCC8 FBXO7 FIRRM
FLT4 FOXA2 GABRQ GAPDH GLE1 GLRA2 GNAO1 GNPDA1 GOLGA6A GPN3 GPR50 GPR75 GRIA4 GRTP1 GSPT1 GTF2A2 HABP4 HAX1 HDAC6 HIGD1B HMG20B HNF4A HRH2 HS2ST1 HSD17B3
HSDL2 HSPB1 IAPP IARS2 ICA1 ICE2 IHH IL17A IL21 KAZALD1 KCNA10 KCNG1 KCNH1 KCNH4 KCNQ3 KHDC4 KHK KIAA0509 KIF1A KIF20A KIR3DX1 KLHL23 KRT19P2 KRT33B KRT36
KRT38 LDHB LGALS14 LHX5 LIN7B LOC100130331 LOC100506571 LOC145678 LOC400084 LRRC20 LYRM1 LYRM9 MAP3K10 MARK1 MBD2 MELTF METAP1 METTL4 MIR600HG MKRN2 MKRN3 MMP16 MRPL12 MRPL24 MRPL40
MTREX MTSS2 NCAPH2 NCBP1 NDUFA2 NECAB2 NEDD8 NEUROD4 NEUROD6 NFATC4 NIF3L1 NIPSNAP1 NKIRAS2 NMT1 NTRK3 NUP88 ODAD2 OPRM1 ORC2 ORC3 OSGEPL1 PAFAH1B3 PAICS PARP1 PARP2
PDE11A PFDN1 PHAF1 PHGDH PIK3R4 PKLR PLA2G3 PLAC4 PLAGL2 PMS1 POLE2 POU3F2 POU6F1 PPIA PPIL2 PPP1R2C PPP1R7 PRCP PRKAG2 PRPF4 PRUNE1 PSIP1 PSMB1 PTCH2 PTTG3P
PYCR1 RAD51D RALA RBBP9 RBMXL2 REG1CP RGR RHOA RMND5B RNF5 RPA1 RPA2 RPA4 RPL12 RPL13A RPL17 RPL21 RPL23A RPL24 RPL27 RPL3 RPL32 RPL39 RPL41 RPL7A
RPL9 RPLP0 RPLP1 RPS10 RPS13 RPS15 RPS15A RPS18 RPS2 RPS23 RPS24 RPS27 RPS3A RPS4X RPS7 RPSA RUVBL1 S1PR2 SBSPON SCAPER SCLY SHH SKP1 SLC11A2 SLC17A2
SLC24A1 SLC24A2 SLC25A4 SLC27A5 SLC39A2 SLC5A7 SLC66A3 SMAD9 SNAPC5 SNX13 SORBS1 SPDL1 SPTBN5 SSTR1 STMN1 STRA13 STRN SUMO1 SUV39H1 SUZ12 SYN3 TBP TCERG1 TDRKH TESPA1
TFDP1 THNSL1 THRA TINF2 TMEM106C TMLHE TPSD1 TRAIP TRAP1 TRIP13 TRPC7 TSPY1 TTC1 TXNRD2 UBAP1 UBC UTP14A VPS53 VWA8 WRAP73 ZNF142 ZNF235 ZNF280A ZNF280B ZNF614
